Organism: Homo sapiens
Source: Enrichr library LINCS L1000 Chem Pert
Set type: genes differentially expressed after treatment with a drug or compound
Resource: https://clue.io/

Up-regulated or higher (52):
CDYL, KLHL35, ADIPOR1, C9ORF38, C1QA, NR0B1, IDH3A, L1CAM, GHR, ARID1A, CDV3, MIA2, PLEKHH3, DEXI, CADM4, BABAM2, DMAC2, P2RY14, CASQ2, MINDY1, COPZ2, KBTBD11, CAPN6, CDKN2A, RBCK1,
PIK3R3, PVALB, NPAS1, CLU, P2RY2, ATP6V0A2, ACAT2, PACSIN3, KNOP1, IGHM, C2CD2L, PPP2R5D, PKIG, FLNA, KCNK10, DUOX2, AGL, EPHA3, CD4, ATXN2L, BHMT2, PTPN6, APOA1, MELK, DPY19L2P2,
CLCN7, MRPL24

Down-regulated or lower (80):
CLN3, STAT5B, LINC01565, LHCGR, RPIA, CASKIN2, BNC2, BCL2L13, KIR3DX1, JPT2, DPYSL4, AKT3, ZNF132, GABRA4, RITA1, TUBB6, CDC27, ZWILCH, KRT8P12, EMX1, BLK, ASCL1, ALG12, B3GNT3, GFAP,
TMEM258, MAGOHB, URI1, MSH6, MAPK9, BCR, RAB21, ATP2A2, PLSCR1, POLD4, COQ8A, FTSJ1, B3GALT1, FOSL1, CIAO3, CCL5, HLA-DMA, EPRS1, ARHGAP35, USP14, BLCAP, AGO2, CALY, CLEC10A, GLOD4,
ERVMER34-1, GNG5, FBXO11, ANXA11, CRB1, MNAT1, HADH, ADAMTS8, ALDH9A1, AASDHPPT, DGCR6L, BAD, CFLAR, FPR3, OXA1L, NUP133, ATP6V1E1, ADAM5, SYNGR3, COA1, BBOX1, CD40, HEXB, NRIP3, CHD9,
ZDHHC6, ACVR1, EYA2, AP2B1, PRKCI

Gene list: CPC012 PHH 24H-trichostatin a-10.0
